Organism: Homo sapiens
Source: Harmonizome dataset CMAP Signatures of Differentially Expressed Genes for Small Molecules
Set type: small molecule perturbation
Association: gene-small molecule associations by differential expression of gene following small molecule perturbation
Measurement: gene expression by microarray

Increased expression (98):
ABCC3, ACTG2, ADD2, ADRB3, AHSP, AKAP5, ASPHD1, BBC3, BMP7, BORCS6, C2CD2L, C3, CCDC186, CLCN1, CLIC2, CNTNAP2, CREM, DACH1, DGCR5, DGKE, DLC1, DOCK6, DOK4, ESRRG, EVI2A,
FBXO41, FGF1, GPLD1, GPR17, HCFC1, HNF1B, HOXC5, HSPA12A, IGL, IL36RN, IL5RA, ITGA7, ITPR3, JHY, KIAA0040, KMO, KRIT1, MAF, MBD2, MCTP2, MDM2, ME1, MFAP3, MFAP3L, MTMR3,
MTSS2, NDUFB7, NEURL1, NFATC3, NRG1, PALM, PCDHB3, PDE4DIP, PDGFRA, PHOX2A, PIP5K1A, PNMA8A, POU4F1, PSD4, RABGAP1L, RAG1, RGS5, SC5D, SCEL, SDHD, SIGLEC8, SLC13A2, SLC17A2, SLC28A1, SLC30A5,
SNTB1, SPPL2B, SRGAP3, TEF, TESPA1, TFAP2B, TINAGL1, TLN2, TMT1A, TTC12, U2AF2, VAC14, VDAC3, WDR59, WIPF1, WSB1, YIPF4, YWHAH-AS1, ZCCHC14, ZFP36L2, ZNF225, ZNF44, ZZEF1

Decreased expression (98):
SULT1B1, PAK6, IPPK, AOC2, H2BC17, CHRDL1, HOXA1, SLC25A28, DSPP, CABYR, DPF3, LY6D, H4C1, ACAD10, MYLK, MDFI, LAMC3, PRELID3A, C14orf93, IFNA14, WDR4, RIGI, RAPGEFL1, MRNIP, PDE6B,
OR2F1, STX17, CLCA1, PICK1, CAPN15, PDE12, B3GALT4, ERMAP, PLAC8, ZC3H12A, ZNF343, LY96, MMRN2, MBL1P, CNTLN, SLC9A2, ATP8B2, MTMR11, SCIN, WNT7A, FCGR2A, NT5M, SLC5A2, ELAVL3, SREK1IP1,
NDRG4, DENND2D, NPFFR1, PROX1, THRAP3, SLC9A5, IFT70A, PLA2G1B, FLCN, RNF19A, MEGF8, ERO1B, ITPKA, RNF126P1, NAALAD2, INCENP, DUSP9, USP19, NT5DC3, ITK, DNAJB5, KLF13, MAPK7, PRB3, CDK6,
SLITRK5, R3HCC1L, ZNF76, NME5, TUBA4B, TSC22D4, KDM7A, DBF4B, FA2H, SNHG3, DTX2, CLSTN3, MUC3B, TUBB2B, TBC1D8B, LOC202181, CES3, PEX26, MX1, TUBA3C, TRAPPC14, C6orf47, LMCD1

Gene list: bicuculline-4574
